# Increased drug resistance in AsPC-1, 5-fluorouracil 2.5 μmol/L

Organism: Homo sapiens
Source: BioGRID ORCS
Library: RxG library (CRISPRn, knockout, Cas9)
Format: Pool, positive selection
Genes scored: 996
Analysis: MaGeCK
Hit criterion: Score.3 (FDR) < 0.1
Study: Thummuri D (2022), PMID 34667112

KO of the hit gene confers increased resistance to 5-FU

Hits (10):
- MYC (MYC proto-oncogene, bHLH transcription factor): MaGeCK Score 4.65e-10
- VHL (von Hippel-Lindau tumor suppressor): MaGeCK Score 3.88e-08
- ZNF217 (zinc finger protein 217): MaGeCK Score 5.53e-06
- ARID2 (AT-rich interaction domain 2): MaGeCK Score 1.76e-05
- RPTOR (regulatory associated protein of MTOR complex 1): MaGeCK Score 5.21e-05
- SMARCA4 (SWI/SNF related BAF chromatin remodeling complex subunit ATPase 4): MaGeCK Score 5.88e-05
- PBRM1 (polybromo 1): MaGeCK Score 0.000134
- PPARG (peroxisome proliferator activated receptor gamma): MaGeCK Score 0.000173
- MTOR (mechanistic target of rapamycin kinase): MaGeCK Score 0.000225
- PARP1 (poly(ADP-ribose) polymerase 1): MaGeCK Score 0.000278

Cells: AsPC-1 (Pancreatic Adenocarcinoma Cell Line)
Setup: Drug Exposure, 16 Days, 5-fluorouracil 2.5 μmol/L
Phenotype: response to chemicals
